# NPEPL1

Organism: Homo sapiens
Source: CM4AI KOLF21J CRISPRi Gene Perturbation Atlas, Harmonizome

Up-regulated genes (216):
B3GAT1 SNAI2 NOC3L EXTL3 POLR1B FAM240C ARR3 CMTM1 TMEM275 H4C12 RIIAD1 CIART VCX3B SPAG4 SERPINA10 OAF OPRL1 SNTN CXCL13 GRM2 TREML1 GADL1 WFDC10A TRIM31 CTXND2
PPA2 HES2 FETUB C11orf87 PDE1B CDH15 NRARP DLK2 KCNIP2 CNBD2 GOLGA6L7 NNMT CERS6 FOXR1 GALNT8 SLC7A4 SCEL CHRNA1 SLC7A9 HCN2 MROH5 WNT11 ITGAM BPIFB1 TMPRSS15
PYHIN1 TBC1D26 NTN5 OPHN1 SLX9 GCHFR TNR LOC124902436 ZNF507 ZNF503 RLN2 DNAH10 GBP2 CLEC20A SNRPE CHADL BCDIN3D MMP20 AQP8 GMNC FBXO15 SLC6A3 CTF1 KLHL6 LRRC10B
SLC36A3 TTLL11 MYOZ3 CD34 CD160 NKX2-6 ALDH8A1 ACOD1 NLRC3 GPR101 VCP OPTN OR2A42 MSANTD5 NUDT14 SLC22A6 DYDC2 FOXD1 BTBD16 TTLL2 FLVCR1 KIAA2012 DCST1 DNAH12 ZBTB16
TRPC5OS ITGB6 CCL25 HSF4 GABRR1 HFE DAPL1 AASDHPPT CLIP4 TMIE IZUMO1 RNASE9 MYO7A HCRTR1 SMIM31 PFN4 PIH1D2 PCARE SGK2 MAGEC3 ITPKA CYP4F22 GOLGA6L4 GOLGA6B RAD9B
MLC1 NSUN4 TM9SF1 PTGER4 GNAS BIRC3 FLT3LG CEMP1 NPNT TMEM235 CRIPTO MT1M C2orf66 NSDHL SOX14 FNDC1 OR13C3 MYO1G SOSTDC1 TAAR8 NPIPB12 WTIP ROPN1L LRRC46 SYNGR3
PTH1R KLK7 SERPINA5 NCEH1 PNKD GSG1 UNC45B C1QTNF12 CH25H H4C14 EPHX4 PNLIPRP1 CXCL2 NPIPA7 KCNH4 DBH ELFN2 TRPV6 GLYATL2 MRLN EMP1 HLA-DPA1 HIF1AN FOXA1 TENT5A
RGPD3 CFAP97D2 TTLL8 IRF5 ACSM1 H1-5 IFIT1B ADAM21 EGR2 PCDHGB5 SYCP3 PCNX3 PKDREJ EPOP ZNF404 KCNMB1 FOXL2NB FAM9B FAM177B LRRD1 SPATA24 LOC122539214 MORN5 CFAP144 DCST2
ADAMTS9 PVALEF UCN GOLGA8T MATCAP2 MOB1A IFT43 TLR5 FADS6 CBLN3 PLXNA1 PMPCA FOXI2 HNRNPUL1 HAVCR1 LHFPL7
